Organism: Homo sapiens
Source: Harmonizome dataset LINCS L1000 CMAP Signatures of Differentially Expressed Genes for Small Molecules
Set type: small molecule perturbation
Association: gene-small molecule associations by differential expression of gene following small molecule perturbation
Measurement: gene expression by L1000 assay

Increased expression (131):
- 1060P11.3
- ABCA1 (ATP binding cassette subfamily A member 1)
- ABCB6 (ATP binding cassette subfamily B member 6 (LAN blood group))
- ABHD4 (abhydrolase domain containing 4, N-acyl phospholipase B)
- ADM (adrenomedullin)
- AKAP8L (A-kinase anchoring protein 8 like)
- AKR1B10 (aldo-keto reductase family 1 member B10)
- AKR1C1 (aldo-keto reductase family 1 member C1)
- AKR1C2 (aldo-keto reductase family 1 member C2)
- ALDH1A3 (aldehyde dehydrogenase 1 family member A3)
- ALDH3A1 (aldehyde dehydrogenase 3 family member A1)
- ALDH3B2 (aldehyde dehydrogenase 3 family member B2)
- ANXA1 (annexin A1)
- ANXA3 (annexin A3)
- ASNS (asparagine synthetase (glutamine-hydrolyzing))
- ATF3 (activating transcription factor 3)
- ATP6V1G1 (ATPase H+ transporting V1 subunit G1)
- BAG3 (BAG cochaperone 3)
- BCL3 (BCL3 transcription coactivator)
- CA2 (carbonic anhydrase 2)
- CABYR (calcium binding tyrosine phosphorylation regulated)
- CAPN2 (calpain 2)
- CBR1 (carbonyl reductase 1)
- CDKN1A (cyclin dependent kinase inhibitor 1A)
- CHST1 (carbohydrate sulfotransferase 1)
- CRISPLD2 (cysteine rich secretory protein LCCL domain containing 2)
- CTSL (cathepsin L)
- CXCL8 (C-X-C motif chemokine ligand 8)
- CYP1B1 (cytochrome P450 family 1 subfamily B member 1)
- DPP4 (dipeptidyl peptidase 4)
- DSG3 (desmoglein 3)
- EGFR (epidermal growth factor receptor)
- EMP3 (epithelial membrane protein 3 (MAM blood group))
- EPHX1 (epoxide hydrolase 1)
- FHL2 (four and a half LIM domains 2)
- FN1 (fibronectin 1)
- FOSL1 (FOS like 1, AP-1 transcription factor subunit)
- FTH1 (ferritin heavy chain 1)
- G6PD (glucose-6-phosphate dehydrogenase)
- GABARAPL1 (GABA type A receptor associated protein like 1)
- GMPR (guanosine monophosphate reductase)
- GNA11 (G protein subunit alpha 11)
- GNAS (GNAS complex locus)
- GOLM1 (golgi membrane protein 1)
- GPC1 (glypican 1)
- H2BC12 (H2B clustered histone 12)
- HBB (hemoglobin subunit beta)
- HBEGF (heparin binding EGF like growth factor)
- HMOX1 (heme oxygenase 1)
- HPSE (heparanase)
- HSPA6 (heat shock protein family A (Hsp70) member 6)
- HSPB8 (heat shock protein family B (small) member 8)
- HSPH1 (heat shock protein family H (Hsp110) member 1)
- HTATIP2 (HIV-1 Tat interactive protein 2)
- IFRD1 (interferon related developmental regulator 1)
- IL1R2 (interleukin 1 receptor type 2)
- ISG20 (interferon stimulated exonuclease gene 20)
- ITGA6 (integrin subunit alpha 6)
- KLF4 (KLF transcription factor 4)
- KRT14 (keratin 14)
- KRT18 (keratin 18)
- KRT6A (keratin 6A)
- KYNU (kynureninase)
- LAMA3 (laminin subunit alpha 3)
- LHFPL2 (LHFPL tetraspan subfamily member 2)
- MALT1 (MALT1 paracaspase)
- ME1 (malic enzyme 1)
- MIR22HG (MIR22 host gene)
- MKNK2 (MAPK interacting serine/threonine kinase 2)
- MLPH (melanophilin)
- MT1E (metallothionein 1E)
- MT1F (metallothionein 1F)
- MT1G (metallothionein 1G)
- MT1H (metallothionein 1H)
- MT1HL1 (metallothionein 1H like 1)
- MT1M (metallothionein 1M)
- MT1X (metallothionein 1X)
- MT2A (metallothionein 2A)
- NEFL (neurofilament light chain)
- NELL2 (neural EGFL like 2)
- NINJ1 (ninjurin 1)
- NOSIP (nitric oxide synthase interacting protein)
- NQO1 (NAD(P)H quinone dehydrogenase 1)
- NRIP3 (nuclear receptor interacting protein 3)
- ODC1 (ornithine decarboxylase 1)
- P3H2 (prolyl 3-hydroxylase 2)
- PERP (p53 apoptosis effector related to PMP22)
- PGC (progastricsin)
- PHKA1 (phosphorylase kinase regulatory subunit alpha 1)
- PHLDA1 (pleckstrin homology like domain family A member 1)
- PLAUR (plasminogen activator, urokinase receptor)
- PLEKHM1 (pleckstrin homology and RUN domain containing M1)
- PLPP3 (phospholipid phosphatase 3)
- PMP22 (peripheral myelin protein 22)
- POPDC3 (popeye domain cAMP effector 3)
- PPP1R15A (protein phosphatase 1 regulatory subunit 15A)
- PTGES (prostaglandin E synthase)
- RBP1 (retinol binding protein 1)
- S100A10 (S100 calcium binding protein A10)
- SERTAD2 (SERTA domain containing 2)
- SFN (stratifin)
- SIX1 (SIX homeobox 1)
- SLC1A4 (solute carrier family 1 member 4)
- SLC2A1 (solute carrier family 2 member 1)
- SLC38A1 (solute carrier family 38 member 1)
- SLC3A2 (solute carrier family 3 member 2)
- SLC7A11 (solute carrier family 7 member 11)
- SLC7A5 (solute carrier family 7 member 5)
- SLN (sarcolipin)
- SLPI (secretory leukocyte peptidase inhibitor)
- SMOX (spermine oxidase)
- SOX9 (SRY-box transcription factor 9)
- SPOCK1 (SPARC (osteonectin), cwcv and kazal like domains proteoglycan 1)
- SPRR3 (small proline rich protein 3)
- SQSTM1 (sequestosome 1)
- STX1A (syntaxin 1A)
- TACC2 (transforming acidic coiled-coil containing protein 2)
- TGFBI (transforming growth factor beta induced)
- THBD (thrombomodulin)
- TIMP1 (TIMP metallopeptidase inhibitor 1)
- TM4SF1 (transmembrane 4 L six family member 1)
- TMEM158 (transmembrane protein 158)
- TNPO1 (transportin 1)
- TPBG (trophoblast glycoprotein)
- TPD52L1 (TPD52 like 1)
- TRIB3 (tribbles pseudokinase 3)
- TUBB2A (tubulin beta 2A class IIa)
- TXNRD1 (thioredoxin reductase 1)
- UCHL1 (ubiquitin C-terminal hydrolase L1)
- UPP1 (uridine phosphorylase 1)
- YWHAZ (tyrosine 3-monooxygenase/tryptophan 5-monooxygenase activation protein zeta)

Decreased expression (155):
SFTPB, TTR, CAMK2N1, ADGRG6, DEPTOR, TFPI2, HADH, SLC27A2, LOXL1, RBM3, MYLK, AHCY, SORL1, PPA1, ARHGAP29, ADD3, HPGD, EVL, ZFPM2, FABP1, NREP, TCIM, ACSL5, GBP1, TNS3,
F2R, SLC75A1, RELN, PRKCA, GUCY1A1, SKP2, PCK1, TMPO, PCLAF, SPARC, TOX3, PLS3, SLC3A1, ADH1B, TACSTD2, TXNIP, OLFM4, GREM1, FILIP1L, CFH, THBS2, NRN1, TNS1, MBP, SERPINE2,
TCFL5, CALD1, ADAMTS1, VCAM1, TJP2, F12, TOX, DDB2, ABAT, GNG11, PRR15L, DPYD, SCN3A, GATA2, GATM, ALDH5A1, CYB5A, CYFIP1, ARHGDIB, SGCB, APOLD1, SEMA5A, RFTN1, SEPTIN11, CCND2,
ZNF22, TMT1A, ASS1, PLAT, CCL20, SULT1C2, TMED10, RGS1, HMGN3, COBLL1, CD200, CD24, C7, ATP10B, DAB2, TSPAN12, PCP4, ADIRF, C6, CAT, UBL3, MME, BCHE, RAB31, CLIC3,
HNMT, TLE1, CXADR, PEG10, CPA3, H4C3, KRT20, PTGDS, GGCT, DDAH1, CCNE2, SCNN1A, KHDRBS3, CP, NNT, ADGRF5, SULF1, CAST, HLA-DQB1, CCNG1, RRAGD, IFITM3, SPINK1, IGFBP2, BBOX1,
UPK3B, HOPX, SOX4, FAM13A, TCF4, NUP210, LRRC17, PLAAT3, PTGS2, PLSCR4, TSPAN8, NEAT1, GIMAP6, PAM, HLA-DQA1, NR3C1, ERBB3, RGS2, CXCL12, LUM, CDH1, SH3BGRL, ADGRL4, MAGED1, TOP2A,
KANK1, MYO5C, LDHB, INPP4B, NEDD9

Gene set: BRD-K88378636_withaferin-a_HT29_24_h_3.33_um
